LJP005 A375 24H-NVP-BEZ235-1.11
Homo sapiens, Enrichr library LINCS L1000 Chem Pert

Set type: genes differentially expressed after treatment with a drug or compound
Resource: https://clue.io/

Up-regulated or higher (123):
- HDAC9 (histone deacetylase 9)
- NOP53 (NOP53 ribosome biogenesis factor)
- STX1A (syntaxin 1A)
- LIAS (lipoic acid synthetase)
- EPAS1 (endothelial PAS domain protein 1)
- NPDC1 (neural proliferation, differentiation and control 1)
- TSPAN4 (tetraspanin 4)
- EIF3M (eukaryotic translation initiation factor 3 subunit M)
- LETMD1 (LETM1 domain containing 1)
- MLPH (melanophilin)
- SLC35E2B (solute carrier family 35 member E2B)
- TCFL5 (transcription factor like 5)
- CTSK (cathepsin K)
- ASAP2 (ArfGAP with SH3 domain, ankyrin repeat and PH domain 2)
- SNAI2 (snail family transcriptional repressor 2)
- KARS1 (lysyl-tRNA synthetase 1)
- MYO1D (myosin ID)
- RPS6KA2 (ribosomal protein S6 kinase A2)
- HLA-DPA1 (major histocompatibility complex, class II, DP alpha 1)
- COL8A2 (collagen type VIII alpha 2 chain)
- PDE4DIP (phosphodiesterase 4D interacting protein)
- TGFB1I1 (transforming growth factor beta 1 induced transcript 1)
- UTP14A (UTP14A small subunit processome component)
- PAWR (pro-apoptotic WT1 regulator)
- IMPDH2 (inosine monophosphate dehydrogenase 2)
- ZNF277 (zinc finger protein 277)
- ICAM1 (intercellular adhesion molecule 1)
- LGALS3 (galectin 3)
- PRG2 (proteoglycan 2, pro eosinophil major basic protein)
- H2AC6 (H2A clustered histone 6)
- CD44 (CD44 molecule (IN blood group))
- EIF4B (eukaryotic translation initiation factor 4B)
- BTG1 (BTG anti-proliferation factor 1)
- LOC100505650
- IRS2 (insulin receptor substrate 2)
- MXI1 (MAX interactor 1, dimerization protein)
- CP (ceruloplasmin)
- CAV1 (caveolin 1)
- ZNF91 (zinc finger protein 91)
- POLR1D (RNA polymerase I and III subunit D)
- EIF3G (eukaryotic translation initiation factor 3 subunit G)
- CAMLG (calcium modulating ligand)
- GAS6 (growth arrest specific 6)
- GAB2 (GRB2 associated binding protein 2)
- GSE1 (Gse1 coiled-coil protein)
- TFPI2 (tissue factor pathway inhibitor 2)
- CCNB1IP1 (cyclin B1 interacting protein 1)
- LONP2 (lon peptidase 2, peroxisomal)
- LOC339290
- ST13 (ST13 Hsp70 interacting protein)
- EIF2S3 (eukaryotic translation initiation factor 2 subunit gamma)
- PKD1P1 (polycystin 1, transient receptor potential channel interacting pseudogene 1)
- CCN3 (cellular communication network factor 3)
- ANKRD10 (ankyrin repeat domain 10)
- RGS10 (regulator of G protein signaling 10)
- HERC6 (HECT and RLD domain containing E3 ubiquitin protein ligase family member 6)
- CSNK2A2 (casein kinase 2 alpha 2)
- HLA-DRB1 (major histocompatibility complex, class II, DR beta 1)
- GPNMB (glycoprotein nmb)
- H2AC25 (H2A clustered histone 25)
- KLHL21 (kelch like family member 21)
- CES2 (carboxylesterase 2)
- RUNX1T1 (RUNX1 partner transcriptional co-repressor 1)
- CADM1 (cell adhesion molecule 1)
- LGR5 (leucine rich repeat containing G protein-coupled receptor 5)
- MGAT4B (alpha-1,3-mannosyl-glycoprotein 4-beta-N-acetylglucosaminyltransferase B)
- MTA1 (metastasis associated 1)
- CAPN3 (calpain 3)
- RPL36 (ribosomal protein L36)
- RSRP1 (arginine and serine rich protein 1)
- CEBPB (CCAAT enhancer binding protein beta)
- ABCA1 (ATP binding cassette subfamily A member 1)
- VAT1 (vesicle amine transport 1)
- ANXA4 (annexin A4)
- PABPC4 (poly(A) binding protein cytoplasmic 4)
- CD55 (CD55 molecule (Cromer blood group))
- HLA-DRA (major histocompatibility complex, class II, DR alpha)
- SFRP4 (secreted frizzled related protein 4)
- CDK7 (cyclin dependent kinase 7)
- LOC100272216
- XIST (X inactive specific transcript)
- KLF5 (KLF transcription factor 5)
- CD74 (CD74 molecule)
- IPO7 (importin 7)
- RARRES1 (retinoic acid receptor responder 1)
- DAPK1 (death associated protein kinase 1)
- PTGS1 (prostaglandin-endoperoxide synthase 1)
- TYRP1 (tyrosinase related protein 1)
- SQSTM1 (sequestosome 1)
- TRIB2 (tribbles pseudokinase 2)
- ITGA3 (integrin subunit alpha 3)
- HMGA1 (high mobility group AT-hook 1)
- NPC1 (NPC intracellular cholesterol transporter 1)
- SNHG32 (small nucleolar RNA host gene 32)
- RIOK3 (RIO kinase 3)
- MTSS1 (MTSS I-BAR domain containing 1)
- EEF1A2 (eukaryotic translation elongation factor 1 alpha 2)
- AHNAK2 (AHNAK nucleoprotein 2)
- NUPR1 (nuclear protein 1, transcriptional regulator)
- DNAJB2 (DnaJ heat shock protein family (Hsp40) member B2)
- MAFF (MAF bZIP transcription factor F)
- ABCC3 (ATP binding cassette subfamily C member 3)
- NEAT1 (nuclear paraspeckle assembly transcript 1)
- EIF3H (eukaryotic translation initiation factor 3 subunit H)
- IGBP1 (immunoglobulin binding protein 1)
- IL7 (interleukin 7)
- OGT (O-linked N-acetylglucosamine (GlcNAc) transferase)
- RPL22 (ribosomal protein L22)
- CANX (calnexin)
- NT5E (5'-nucleotidase ecto)
- TOMM20 (translocase of outer mitochondrial membrane 20)
- ATF4 (activating transcription factor 4)
- PTPRM (protein tyrosine phosphatase receptor type M)
- TAF1D (TATA-box binding protein associated factor, RNA polymerase I subunit D)
- HPGD (15-hydroxyprostaglandin dehydrogenase)
- NPIPA1 (nuclear pore complex interacting protein family member A1)
- GATAD1 (GATA zinc finger domain containing 1)
- RPL4 (ribosomal protein L4)
- EIF3D (eukaryotic translation initiation factor 3 subunit D)
- ITPR3 (inositol 1,4,5-trisphosphate receptor type 3)
- MMP11 (matrix metallopeptidase 11)
- SLC16A6 (solute carrier family 16 member 6)
- LYZ (lysozyme)

Down-regulated or lower (67):
SHCBP1 SYNM MYBL2 JPT1 ALDOC SEPHS1 KIF14 FEN1 ARHGEF6 CDC42 NEBL CDC20 CCNF ATAD2 LMO2 SLC16A3 PGAM1 SC5D ID3 PCP4 LMNB1 HSPA14 RRM2 SEL1L3 MELK
COX17 CSRP2 PDZK1 STK17A TSPAN13 MCM10 S100A8 PFKFB3 AURKA FGFR3 CDC25A GLIPR1 CSTA HMGCS1 TUBG1 STOM SNRPG H2AX S100A9 GNAS ATP6V1D ARPC5L CCNA2 JMJD6 CDK1
SORL1 DEFB1 ABAT MAP7 DDIT4 SERPINA3 CCND3 CLU ECI2 TIAM1 MYCBP ANP32E IDI1 LRP4 PLOD2 RIT1 GINS1
